# Rifaximin_A-172

Organism: Homo sapiens
Source: Harmonizome dataset Tahoe Therapeutics Tahoe 100M Perturbation Atlas
Set type: drug perturbation
Association: gene-drug perturbation associations by differential expression of gene following drug perturbation
Measurement: gene expression by RNA-seq

Rifaximin perturbation in A-172 cell line (Tahoe Therapeutics)

Increased expression (100):
- KCNMA1 (potassium calcium-activated channel subfamily M alpha 1)
- MDM2 (MDM2 proto-oncogene)
- NAV2 (neuron navigator 2)
- BNIP3L (BCL2 interacting protein 3 like)
- FTH1 (ferritin heavy chain 1)
- STC1 (stanniocalcin 1)
- OGA (O-GlcNAcase)
- DLG1 (discs large MAGUK scaffold protein 1)
- ITGB1 (integrin subunit beta 1)
- OPTN (optineurin)
- CYLD (CYLD lysine 63 deubiquitinase)
- ATP13A3 (ATPase 13A3)
- EGLN1 (egl-9 family hypoxia inducible factor 1)
- MYO9A (myosin IXA)
- BACE2 (beta-secretase 2)
- RHOBTB3 (Rho related BTB domain containing 3)
- POLR2A (RNA polymerase II subunit A)
- SQSTM1 (sequestosome 1)
- DPYSL3 (dihydropyrimidinase like 3)
- SEPTIN9 (septin 9)
- GBE1 (1,4-alpha-glucan branching enzyme 1)
- FNIP1 (folliculin interacting protein 1)
- WDFY1 (WD repeat and FYVE domain containing 1)
- NFE2L1 (NFE2 like bZIP transcription factor 1)
- DPYSL2 (dihydropyrimidinase like 2)
- SLC6A6 (solute carrier family 6 member 6)
- HIP1 (huntingtin interacting protein 1)
- TNIP1 (TNFAIP3 interacting protein 1)
- ARRDC3 (arrestin domain containing 3)
- HIVEP2 (HIVEP zinc finger 2)
- GPC6 (glypican 6)
- ANKRD36 (ankyrin repeat domain 36)
- FBN1 (fibrillin 1)
- ESYT2 (extended synaptotagmin 2)
- PHC3 (polyhomeotic homolog 3)
- FLNA (filamin A)
- MMAB (metabolism of cobalamin associated B)
- HSP90AB1 (heat shock protein 90 alpha family class B member 1)
- RNMT (RNA guanine-7 methyltransferase)
- HNRNPU (heterogeneous nuclear ribonucleoprotein U)
- ADAM17 (ADAM metallopeptidase domain 17)
- SLC22A23 (solute carrier family 22 member 23)
- FBXL7 (F-box and leucine rich repeat protein 7)
- MTR (5-methyltetrahydrofolate-homocysteine methyltransferase)
- LUC7L3 (LUC7 like 3 pre-mRNA splicing factor)
- SMG1 (SMG1 nonsense mediated mRNA decay associated PI3K related kinase)
- MNT (MAX network transcriptional repressor)
- C1GALT1 (core 1 synthase, glycoprotein-N-acetylgalactosamine 3-beta-galactosyltransferase 1)
- PSD3 (pleckstrin and Sec7 domain containing 3)
- ARFGEF3 (ARFGEF family member 3)
- C1D (C1D nuclear receptor corepressor)
- FNDC3B (fibronectin type III domain containing 3B)
- FBXL5 (F-box and leucine rich repeat protein 5)
- SLC2A3 (solute carrier family 2 member 3)
- MYH9 (myosin heavy chain 9)
- FLNB (filamin B)
- CD109 (CD109 molecule)
- ADM (adrenomedullin)
- SFTPA2 (surfactant protein A2)
- SSBP2 (single stranded DNA binding protein 2)
- AVL9 (AVL9 cell migration associated)
- NGLY1 (N-glycanase 1)
- DTNA (dystrobrevin alpha)
- TMOD1 (tropomodulin 1)
- ARHGEF10 (Rho guanine nucleotide exchange factor 10)
- KIAA1217 (KIAA1217)
- CAMTA1 (calmodulin binding transcription activator 1)
- IGFN1 (immunoglobulin like and fibronectin type III domain containing 1)
- CLSTN2 (calsyntenin 2)
- DENND4A (DENN domain containing 4A)
- GPHN (gephyrin)
- COG5 (component of oligomeric golgi complex 5)
- ANK2 (ankyrin 2)
- CD46 (CD46 molecule)
- HNRNPDL (heterogeneous nuclear ribonucleoprotein D like)
- SLC41A2 (solute carrier family 41 member 2)
- LINGO2 (leucine rich repeat and Ig domain containing 2)
- UBE2O (ubiquitin conjugating enzyme E2 O)
- SUPT6H (SPT6 homolog, histone chaperone and transcription elongation factor)
- CNBP (CCHC-type zinc finger nucleic acid binding protein)
- CNNM2 (cyclin and CBS domain divalent metal cation transport mediator 2)
- YEATS2 (YEATS domain containing 2)
- TGFBR1 (transforming growth factor beta receptor 1)
- ZBTB7C (zinc finger and BTB domain containing 7C)
- LONRF1 (LON peptidase N-terminal domain and ring finger 1)
- KLHL24 (kelch like family member 24)
- TNFAIP2 (TNF alpha induced protein 2)
- CSGALNACT2 (chondroitin sulfate N-acetylgalactosaminyltransferase 2)
- RPL7 (ribosomal protein L7)
- SLC25A37 (solute carrier family 25 member 37)
- MTSS1 (MTSS I-BAR domain containing 1)
- STK10 (serine/threonine kinase 10)
- GOLGA4 (golgin A4)
- SBF2 (SET binding factor 2)
- EEF1A1 (eukaryotic translation elongation factor 1 alpha 1)
- ARHGAP12 (Rho GTPase activating protein 12)
- TRPM7 (transient receptor potential cation channel subfamily M member 7)
- LRRC49 (leucine rich repeat containing 49)
- PCGF5 (polycomb group ring finger 5)
- AMPD3 (adenosine monophosphate deaminase 3)

Decreased expression (100):
VIM, IGFBP3, ADAMTS6, TMSB10, LOX, FN1, PODXL, MAP1B, GAPDH, KCNQ5, COL5A1, CDH13, ABI3BP, HSPA5, S100A10, NAV1, SAMD9, SPARC, CACNA2D3, ZC3HAV1, DCBLD2, PRSS23, AHNAK, RSAD2, COL8A1,
IFIT3, IFIT2, SERPINE1, CSTB, SUCNR1, SLC38A1, RIGI, PLAT, CD44, SLC39A11, AKAP12, MX2, TFPI, TAGLN2, POTEF, DCLK2, DST, HLA-B, ANXA2, DIRAS3, ASPH, MAP4K4, SORBS2, ABL2, FSTL1,
SH3KBP1, ABCA1, SEMA5A, S100A6, CRIM1, COL5A2, GLIS3, LRRC17, TPM4, EFNA5, THBS2, PLXNA2, RPS6KC1, LMNA, OASL, MACF1, LAMC1, IFITM1, CYTH3, MEIS2, IFITM3, DKK3, CUX1, TPM1, CAVIN1,
ITGA3, FLT1, TNS3, RNF213, TEAD1, BMPR2, PDE4D, STAT1, RABGEF1, ITGA5, MBNL1, CDK6, DGKG, CANX, IFI6, FNDC3A, CD59, HLA-C, RUNX1, ALCAM, B2M, IL7R, S100A11, LRRFIP1, PKM
